Set: GSE198254 1 V 0 METFORMIN MOUSE
Species: Mus musculus
Database: Enrichr library RummaGEO DrugPerturbations 2025
Study: GSE198254
Set type: genes differentially expressed after treatment with a drug or compound
Resource: https://rummageo.com/

Up-regulated or higher (1370):
2900026A02Rik Aacs Abcb1b Abcf2 Ablim1 Abracl Acacb Acat1 Acly Acsl1 Acsl5 Acss2 Acta2 Actb Actg1 Actg2 Actn1 Actn4 Adam12 Adam19 Adam23 Adam9 Adamts2 Adamts5 Adamts1 Adamts7
Adamts9 Adamtsl1 Adamtsl3 Adcy7 Adgra3 Adgrg1 Adgrg6 Adgrl2 Adh7 Adpgk Adra1d Adrb2 Aebp1 Aff3 Ahcy Aif1l Ak4 Ak6 Akap12 Alad Alcam Aldh18a1 Aldh1l2 Aldh3a1 Aldh7a1
Alg8 Alg9 Amotl2 Ampd3 Anapc11 Anapc15 Anapc5 Angptl2 Ank1 Ank3 Ankle1 Ankrd1 Ankrd13a Ankrd37 Ankrd6 Anln Anp32b Anxa2 Anxa3 Ap1ar Ap2b1 Apba1 Apbb1ip Apln Apold1
App Arhgap11a Arhgap19 Arhgap10 Arhgap31 Arhgef10 Arhgef39 Arl2bp Armcx2 Armh4 Arpin Arsb Arsj Asap1 Asb1 Asb2 Asf1b Asns Aspm Ass1 Astn1 Atad2 Atad5 Atoh8 Atp11a
Atp1a1 Atp2a2 Atp5f1b Rad54l Atxn1 Aunip Aurka Aurkb Bag2 Bard1 Baz1b Bckdk Bend6 Birc5 Blvrb Bmp4 Bora Bpnt1 Brca1 Brca2 Brd3 Brd9 Brip1 Btbd10 Btd
Btg2 Bub1 Bub1b C1rl C2cd2 Ca9 Cacna1b Cad Calhm2 Calm2 Calr Camk2g Camsap3 Cap2 Cars1 Casp14 Casp7 Cast Cbx5 Ccdc167 Ccdc18 Ccdc34 Ccdc77 Ccdc80 Ccdc82
Ccl17 Ccl2 Ccn1 Ccn2 Ccn3 Ccn6 Ccna2 Ccnb1 Ccnb2 Ccnd1 Ccne1 Ccne2 Ccnf Ccno Ccsap Cct7 Cd109 Cd34 Cd74 Cdc20 Cdc25a Cdc25b Cdc25c Cdc42bpa Cdc45
Cdc6 Cdc7 Cdca2 Cdca3 Cdca4 Cdca5 Cdca7 Cdca7l Cdca8 Cdh2 Cdh26 Cdhr1 Cdin1 Cdk1 Cdk16 Cdk2 Cdk2ap1 Cdk4 Cdk5rap2 Cdkn2c Cdkn2d Cdkn3 Cdon Cdr2 Cdsn
Cdv3 Celf5 Cemip2 Cenpa Cenpe Cenpf Cenph Cenpi Cenpk Cenpl Cenpm Cenpn Cenpp Cenpq Cenps Cenpt Cenpu Cenpw Cep128 Cep152 Cep295 Cep55 Cep57l1 Cep72 Cep85
Cep89 Cgas Cgref1 Chac1 Chaf1a Chaf1b Chchd3 Chek1 Chek2 Chn1 Chtf18 Cip2a Cited2 Ckap2 Ckap2l Ckap4 Ckap5 Cks1b Cks2 Clec11a Clec4d Clspn Clstn1 Cmc2 Cnih2
Cnmd Cnn2 Cnn3 Cnot9 Cntrl Cntrob Cobl Cobll1 Col11a1 Col12a1 Col1a2 Col4a5 Col4a6 Col5a2 Col6a3 Col8a1 Colq Cop1 Copg1 Cox15 Cpap Cpne2 Crim1 Crybg1 Cryl1
Cs Csf1 Csf1r Csrp1 Csrp2 Ctnna1 Ctnnd1 Ctps1 Ctxnd1 Cux1 Cx3cl1 Cxcl12 Cyp1b1 Cyp51 D630045J12Rik Daam2 Dag1 Dbf4 Dcbld2 Dck Dctd Dcxr Ddah1 Ddb1 Ddt
Ddx11 Ddx39b Ddx42 Ddx46 Dennd5a Depdc1b Dera Dgkg Dhcr24 Cit Dhfr Diaph3 Dip2a Diras2 Dlat Dlg1 Dlg5 Dlgap5 Dlk2 Dlx1 Dlx6 Dna2 Dnajc9 Dner Dnmt1
Dnph1 Donson Dpf1 Dpysl2 Dpysl3 Dram1 Drosha Dscc1 Dsn1 Dtl Dusp1 Dusp10 Dusp5 Dusp8 Dut Dysf Dzip1 E2f1 E2f2 E2f7 E2f8 Eci2 Ect2 Eef1a1 Eef1e1
Efcab11 Efhd1 Efnb2 Eftud2 Egln3 Egr2 Egr3 Ehd2 Ehd4 Ei24 Eif4a1 Eif4enif1 Eloc Elovl5 Emc1 Emd Eme1 Emilin2 Eml6 Enc1 Endod1 Entpd5 Epb41l2 Epb41l3 Epb41l4a
Epdr1 Epha4 Ephb2 Ercc6l Erfe Erg28 Ergic1 Eri1 Erich1 Esco2 Espl1 Esr2 Esyt1 Ets1 Etv1 Etv5 Evc Exo1 Exosc8 Ezh2 F2r Faap24 Fabp5 Fads1 Fads2
Fads3 Fah Fam107b Fam111a Fam135b Fam149a Fam162a Fam168b Fam171b Fam234b Fam237b Fanca Fancb Fancd2 Fanci Fancl Fancm Farp1 Farp2 Fasn Faxc Fbln2 Fbln5 Fbln7 Fbxo5
Fdft1 Fdps Fen1 Fermt2 Fgfr3 Fgfrl1 Fhip1a Fig4 Fignl1 Filip1l Flna Flnb Flrt3 Fmod Fndc1 Fos Fosb Fosl2 Foxk2 Foxm1 Fst Fubp1 Fxn Fxyd1 Fzd1
G3bp1 G6pdx Gabpa Galns Galnt13 Galnt2 Galnt6 Ganab Gars1 Gas2 Gclm Gcnt4 Gdf11 Gdnf Gemin6 Gen1 Gfm1 Gfod1 Gfra2 Ggcx Gins1 Gins2 Gins3 Gja1 Gjb3
Gjb4 Gjb5 Gjd3 Gkap1 Gli3 Glt8d2 Gltp Gmnn Gmpr Gnaq Gnb1 Golim4 Golm1 Gorab Got2 Gpc6 Gpr137b Gpr161 Gpr18 Gprc5a Gprc5b Gprin3 Gpx4 Grb10 Grem2
Grhl3 Grk3 Grk6 Grpr Gspt1 Gstcd Gtf2f2 Gtse1 Gys1 H1f2 H2az1 H3c13 H6pd Hars1 Haspin Hat1 Haus5 Haus6 Haus7 Haus8 Havcr2 Hbegf Hcn2 Hdac3 Hdac6
Hdlbp Heatr9 Hells Herc3 Higd1a Hip1 Hirip3 Hivep3 Hjurp Hmgb1 Hmgb2 Hmgb3 Hmgcr Hmgn1 Hmgn2 Hmgn3 Hmgn5 Hmgxb4 Hmmr Hmx2 Hnrnpf Hnrnpk Hnrnpr Cpd Hoxc13
Hoxc4 Hp1bp3 Hrob Hs6st2 Hsd17b7 Hsp90ab1 Hsp90b1 Hspa14 Hspa2 Hspg2 Hunk Hyls1 Hyou1 Dap Iars1 Id1 Id2 Idh2 Idi1 Ier2 Ier3 Ift140 Igf1 Igfbp7 Ilf2
Impa2 Impdh2 Incenp Inhba Inpp1 Insc Insig1 Ints7 Ipo5 Ipo9 Iqgap3 Irak1 Irak2 Islr Ism2 Itga1 Itga11 Itga6 Itgav Itpripl1 Jade3 Jazf1 Jpt1 Jpt2 Jrk
Jun Kalrn Katnal2 Kcnab2 Kcnf1 Elk3 Kcnk10 Kcnv2 Kctd5 Kctd9 Kdelr1 Kdg4 Kdm2b Khdrbs1 Khdrbs3 KIAA0586 KIAA1549L Kif11 Kif12 Kif13a Kif14 Kif15 Kif16b Kif18a Kif18b
Kif20a Kif20b Kif22 Kif23 Kif24 Kif2c KIF4A Kirrel1 Klf6 Klf7 Klhl23 Kmt5a Knl1 Knstrn Kntc1 Kpna2 Kpnb1 L1cam Lama4 Lamb1 Lamc1 Larp7 Lbr Lca5 Ldb3
Ldha Ldlr Lect2 Leo1 Lgals9 Lgr6 Lhfpl1 Lhfpl3 Lif Lig1 Limch1 Lims2 Lin54 Lin9 Lman1l Lmnb1 Lmod1 Loxl4 Lpcat1 Lrp4 Lrp8 Lrr1 Lrrc59 Lrrc75a Lrrc75b
Lrrc8d Lrrfip1 Lrrn3 Lrrtm2 Lrtm2 Lsm2 Lsm6 Lss Ltb4r1 Ltbp1 Lurap1l Ly86 Ly9 Lysmd2 Lyve1 Macrod2 Mad2l1 Magi3 Magohb Malrd1 Man2b1 Man2b2 Maoa Map2 Map2k3
Map2k6 Map4 Mapre2 Masp1 Mast2 Mastl Mat2a Matcap1 Mboat1 Mcm10 Mcm2 Mcm3 Mcm4 Mcm5 Mcm6 Mcm7 Mcph1 Mcu Mdc1 Me2 Melk Hgf Metrn Mettl24 Mfsd6
Mgarp Mia3 Mical2 Micu1 Mip Mis18a Mis18bp1 Mki67 Mlec Mlkl Mmp16 Mmp9 Mms22l Mns1 Mob3a Mpdz Mpzl1 Mre11a Mrs2 Msantd7 Msh6 Msn Msra Msx2 Mtbp
Psap Mtfr2 Mthfd1 Mthfd1l Mthfd2 Mtrr Mvd Mvk Mxd3 Mybl1 Mybl2 Myef2 Myh10 Myl9 Mylk Myo19 Myo1c Myo7a Myom1 Naaa Naalad2 Naaladl1 Nabp1 Nanos1 Nap1l1
Narf Nasp Nav3 Ncapd2 Ncapd3 Ncapg Ncapg2 Ncaph Ncbp2 Ncln Ncs1 Ncstn Ndc1 Ndc80 Nde1 Ndrg4 Ndufaf2 Neil3 Nek2 Neo1 Neurl1b Nexn Nfkbiz Nfyc Niban1
Nid1 Nid2 Nipal4 Nlrc5 Nmral1 Nnt Arc Nop56 Notch3 Npm1 Npnt Npr3 Nptxr Nqo1 Nr2f1 Nrg1 Nrip3 Nrm Nrn1 Nrp2 Nsd2 Nsdhl Nsf Nsg1 Nsl1
Ntn1 Nubp1 Nucks1 Nucleolin Nuf2 Nup107 Nup205 Nup54 Nup85 Nup88 Nup93 Nus1 Nusap1 Odc1 Oip5 Olfml2b Opa3 Optn Id3 Orc1 Orc6 Osbpl10 Osbpl3 Ostf1 P3h2
P4ha1 P4ha2 P4ha3 Pabpc1 Pacsin2 Paip2b Pakap Palld Pals2 Pag1 Pappa2 Papss1 Papss2 Paqr8 Pard6g Parm1 Parp1 Parpbp Parva Pask Patz1 Paxip1 Pbk pc Pcdh18
Pcdhac2 Pck2 Pclaf Pcna Pcolce2 Pcsk6 Pcyox1l Pcyt1b Pde1b Pde4a Pde4b Pde4d Pde8a Pdgfb Pdk1 Per3 Pex19 Pfas Pfkl Pfkp Pgam1 Pgk1 Pgm1 Phc1 Phka1
Phldb2 Pid1 Pidd1 Pif1 Piga Pigs Pimreg Pip4k2b Pitrm1 Pkmyt1 Pkp2 Pkp4 Pla2g4a Pla2r1 Plau Plaur Plcb4 Plk1 Plk2 Plk4 Plp2 Plxna3 Plxnb3 Plxnd1 Pm20d1
Pmf1 Poc1a Poc1b Pofut1 Pola1 Pola2 Pold1 Pold3 Pole Pole2 Pole4 Polh Polq Rpa2 Polr2m Polr3g Pomgnt1 Pop1 Ppm1b Ppm1h Ppp1r12b Ppp1r14c Ppp2r5d Pradc1 Prc1
Prcp Prelid1 Prelid2 Prelid3b Prep Prex2 Prim1 Prim2 Prkaca Prkar2a Prkca Prkci Prkd1 Prmt1 Prob1 Procr Prpf8 Prr11 Prr5l Prss23 Psat1 Psip1 Psmb8 Psmb9 Psmc3ip
Psme3 Pspc1 Psph Ptbp1 Pter Ptgr1 Ptgs2 Ptk2b Ptma Ptn Ptpn13 Ptpn14 Ptpra Ptprf Ptprm Ptx3 Pwwp3b Pxdn Pxylp1 Pycr1 Pygb Qsox1 R3hdm1 Rab3d Rab3ip
Racgap1 Rad18 Rad21 Rad50 Rad51ap1 Rad51b Rad54b Ralgps2 Ranbp1 Rangap1 Rasgrp3 Rassf3 Rassf6 Rbbp8 Rbl1 Rbm12 Rbm14 Rbm3 Rbmx2 Rbpjl Rcn1 Rcn2 Recql Recql4 Rel
Rell1 Relt Rfc2 Rfc3 Rfc5 Rfwd3 Rgs20 Rgs4 Rhoa Rhobtb3 Ripk2 Ripor2 Rmi2 Rnaseh2b Rnf145 Rnf214 Rnft2 Rpa1 Rpa3 Rpl29 Rpl4 Rpn2 Rps20 Rps6ka2 Rps6ka4
Rras2 Rrm1 Rrm2 Rspo3 Rsu1 Rtel1 Rtkn2 Rttn Runx1 S100a11 Sack1d Sae1 Samd15 Samhd1 Sapcd2 Sass6 Satb2 Saxo6 Sc5d Scara3 Scg5 Scml2 Sdc3 Sdc4 Sec24d
Sec31a Selenoh Selenon Sema3e Senp2 Septin11 Septin6 Serpine1 Serpinf1 Sertad2 Sfrp2 Sgo1 SGO2 Sgpp2 Sh2b3 Sh3bp4 Sh3d19 Sh3kbp1 Sh3rf3 Shank2 Shbg Shcbp1 Shmt2 Sinhcaf Sipa1l2
Ska1 Ska2 Ska3 Skp2 Slc16a6 Slc17a1 Rfc1 Slc1a3 Slc1a6 Slc24a3 Slc25a10 Slc25a11 Slc25a13 Slc25a5 Slc26a7 Slc27a3 Slc35e1 Sat2 Slc39a6 Slc41a3 Slc43a3 Slc44a2 Slc6a6 Slc71a2 Slc7a1
Slc7a5 Slc8a1 Slc8a3 Slco2a1 Slco3a1 Slit2 Smad9 Smarcb1 Smarce1 Smc1a Smc2 Smpd3 Smyd4 Snai2 Snn Snrnp25 Snrpa1 Snrpd1 Sntb1 Sorbs2 Sort1 Sox11 Spag5 Sparcl1 Spata13
Spata24 Spc24 Spc25 Spdl1 Specc1 Spidr Spint1 Spire1 Spsb4 Spta1 Sptbn1 Sqle Srbd1 Srebf2 Srprb Srsf1 Srsf2 Srsf3 Srsf6 Srsf7 Srxn1 Ss18 Ssc5d Ssrp1 St3gal4
St7 Stard4 Stard8 Steap1 Stil Stk39 Stmn1 Strbp Stt3b Stx2 Stxbp1 Styk1 Styx Suclg2 Sulf2 Suv39h1 Suv39h2 Syk Synpo2 Syt4 Sytl2 Tacc3 Tagln Tagln2 Taldo1
Tars3 Tbc1d1 Tbc1d22b Tbc1d31 Me1 Tcf19 Tdg Tdrkh Tedc1 Tes Tfap2b Tfdp1 Tgfb1i1 Tgfb3 Tgfbi Thbd Thbs2 Thoc3 Thsd4 Thy1 Thyn1 Ticrr Timeless Timp3 Tinagl1
Tinf2 Tipin Tk1 Tkt Tln1 Tln2 Tlr1 Tm4sf1 Tm7sf2 Tm9sf4 Tmeff1 Tmeff2 Tmem200a Tmem217b Tmem50b Tmem64 Tmem88 Tmem8b Tmem97 Tmem98 Tmod2 Tmpo Tmsb4x Tmt1b Tmtc4
Tnc Tnfaip1 Tnfaip8l1 Tnn Toe1 Tollip Tonsl Top2a Topbp1 Lcp1 Tpd52 Tpd52l1 Tpi1 Tpm1 Tpm2 Tpm3 Tpm4 Tpx2 Traf3 Traip Trim37 Trim54 Trim59 Trip13 Trmt10a
Trmt6 Troap Trp53inp2 Tsc22d2 Tshz3 Tspan5 Tspan7 Tspyl4 Ttk Ttc21b Ttc7 Ttf2 Ttll10 Tuba1a Tuba1b Tubb2a Tubb3 Tubb4a Tubb4b Tubb6 Tube1 Tubgcp2 Tulp2 Tulp4 Tvp23a
Txndc5 Txnrd1 Tyms Uap1 Uba1 Ubash3b Ube2c Ube2e3 Ube2s Ube2t Ube2v1 Ubqln1 Uhrf1 Ulbp1 Unc13c Unc5b Ung Upf3b Upp1 Usp1 Usp11 Usp49 Utp6 Vangl1 Vav2
Vcam1 Vcl Vdr Vezt Vgll3 Vim Vopp1 Blm Vrk1 Vrk2 Vwce Wdhd1 Wdr1 Wdr62 Wdr76 Wdr90 Wfs1 Wnt4 Wsb1 Wsb2 Wscd2 Wwc2 Xkr5 Xpnpep1 Rad51 Xrcc2
Xrcc6 Xxylt1 Ywhag Ywhah Zcchc17 Zdhhc2 Zdhhc5 Zfand4 Zfp365 Zfp367 Zfp462 Zfpm1 Zg16 Zgrf1 Zmynd11 Zranb3 Zswim6 Zwilch

Down-regulated or lower (663):
6430548M08Rik, Aagab, Aar2, Abat, Abca1, Abhd4, Abtb1, Acaa2, Acadm, Actn3, Actr3b, Adar, Adprm, Afap1l2, Agt, Ahcyl2, Airim, Alg12, Alkbh1, Als2cl, Amigo1, Ank, Ankrd10, Ankrd23, Ankrd46,
Ano2, Antxr2, Ap4b1, Apod, Arid5b, Arl14ep, Arrdc2, Arrdc4, As3mt, Atf3, Atg101, Atg12, Atg13, Atg14, Atg16l1, Atg16l2, Atosa, Atp1a3, Atp6v0d2, Atp6v1b2, Atxn3, Auh, Axin2, B3galt9, B4galt1,
B4galt4, Bach2, Banp, Bbs2, Bbs4, Bcas3, Bckdhb, Bcl11b, Bcl2l11, Bcl6, Bcorl1, Bet1l, Bhlhe41, Bicral, Blk, Bmf, Bnc2, Brf2, Bscl2, Bst2, Btla, Hpca, Caml, Capg, Casp2,
Casp9, Cblb, Cbr1, Ccdc117, Ccdc28a, Ccdc42, Ccdc8, Ccndbp1, Ccpg1, Cd200, Cd276, Cd300lb, Cd320, Cd4, Cd68, Cdc37l1, Cdk5rap1, Cdo1, Cecr2, Cfap91, Cfap96, Cfb, Chka, Chst3, Chtop,
Ciao1, Cilk1, Cirsr, Cldn2, Clk1, Clk4, Clmp, Cog8, Col10a1, Col3a1, Col6a5, Commd6, Coq8a, Cpe, Creb3, Crebl2, Crebrf, Crispld2, Crybb1, Csrnp3, Ctns, Ctsk, Cul4a, Cyb561a3, Cyb561d1,
Cyp27b1, Cyp4v3, Cyp7a1, Cyth3, Dalrd3, Dand5, Dapk1, Dapp1, Dcaf5, Dcdc2a, Dcun1d2, Dcun1d3, Ddx28, Ddx47, Dgat1, Dhx58, Dlk1, Dmd, Dmtf1, Dnah17, Dnajc7, Dpep1, Dpm3, Dtna, Duox2,
Dync1li2, DYNLT2, Edc3, Eepd1, Efna1, Egf, Ehd3, Ehmt1, Elf2, Eml5, Eno2, Enpp1, Erln, Ern1, Esm1, Ets2, Exosc4, Ext1, Eya1, Ezh1, F7, Fahd1, Fam180a, Fam20a, Fam32a,
Fam53b, Fbxl20, Fbxo31, Fbxo32, Fbxo38, Fbxo40, Fcgrt, Fgf18, Fgfr1, Fggy, Fkbp5, Fmo1, Fmo3, Fnip2, Foxa3, Foxo3, Foxred2, Frg1, Fuom, Fzd4, Gabarapl1, Gabrr2, Gadd45a, Gadd45b, Gal3st3,
Galnt15, Galnt16, Gas7, Gatad2b, Gdf6, Gdpd2, Gga3, Ggt5, Ghrl, Gla, Gli2, Gnl2, Gnpda1, Gpbp1l1, Gpn3, Gpnmb, Gpr107, Gpr108, Gpr146, Gramd1b, Greb1, Gsto1, Gtf2h3, Hacd2, Hax1,
Hbp1, Hectd2, Hexim1, Hgsnat, Hhat, Hid1, Hif3a, Hivep2, Hmgcs2, Homez, Hopx, Hp, Hsd11b1, Hsdl1, Hsf4, Htra1, Htra3, Hvcn1, Ibsp, Idh3b, IFI27L2, Ifi35, Ifitm5, Igf2, Igfbp5,
Igfbp6, Igsf3, Iho1, Il11ra1, Il16, Il1rl1, Il6ra, Inafm2, Inpp5j, Inpp5k, Ip6k2, Irf7, Irf9, Isg15, Ist1, Itga10, Itgb3, Itgb5, Itgbl1, Itm2b, Jmy, Jtb, Kansl3, Kat8, Kcnh3,
Kcnip2, Kcnj15, Kctd18, Kctd21, Kdm1a, Kdm5b, Kdsr, Khdc4, Khnyn, KIAA0408, Klc4, Klf9, Klhdc2, Klhl24, Klhl30, Kti12, Lamtor5, Lbh, Lcp2, Ldaf1, Leng9, Leprotl1, Lhfpl2, Lmbr1l, Lnx1,
Lnx2, Lpin1, Lrrc32, Lsm10, LTO1, Lurap1, Lvrn, Maea, Maf, Map1b, Map1lc3b, Map3k8, Mat2b, Mc5r, Mcf2l, Megf10, Mertk, Mettl8, Mgat3, Mgme1, Mgp, Mgst1, Mief1, Mims2, Mindy1,
Mitf, Mkrn1, Mmp10, Mmp13, Mmp8, Mnat1, Morc1, Mrgprf, Mrpl43, Mrpl52, Mtus1, Mtus2, Mxi1, Mylip, Myo1e, N4bp2l1, Nadsyn1, Napsa, Nbr1, Ndrg1, Net1, Nfam1, Nfil3, Nfs1, Ngrn,
Nmnat2, Nmnat3, Nnmt, Npc1, Nprl2, Nr1h4, Nr4a3, Nrep, Nsd3, Nt5c2, Nt5e, Ntpcr, Nub1, Nudt14, Opalin, Ophn1, Orai3, Orm1, Osbpl2, Oser1, Oxa1l, Oxsm, P2rx4, Pacc1, Pafah2,
Paip2, Pak1ip1, Pax6, Pcdh19, Pcid2, Pcmtd2, Pdcd4, Pdgfra, Pdrg1, Perm1, Pex11a, Pgam2, Pi4kb, Pigc, Pigv, Pigx, Pik3c3, Pik3r1, Pisd, Pld1, Plek, Plin2, Plp1, Plpbp, Pmepa1,
Pnpla6, Poldip3, Pop5, Pou1f1, Ppm1a, Ppp1r3c, Ppp2r2b, Ppp3ca, Pptc7, Prss36, Ptdss2, Ptgdr2, Ptges, Pth1r, Ptpn3, Ptpru, Pttg1ip, Tns1, R3hcc1l, Rab31, Rab7, Rad52, Ralgds, Ramp1, Rasa3,
Rasgrp4, Rbm7, Rcl1, Rdh10, Rdm1, Retreg3, Rffl, Rfxank, Rgcc, Rgl1, Rgs2, Rhob, Rhou, Ric8a, Rin2, Rmc1, Rmnd1, Rnd2, Rnf114, Rnf122, Rnf149, Rnf167, Rnf180, Rnf181, Rnf185,
Rnf19a, Rnh1, Rpl12, Rpl7l1, Rpp38, Rps19bp1, Rpusd4, Rsrp1, Rtp4, Rundc1, Rwdd3, S1pr2, Sash3, Sav1, Scara5, Scfd2, Scgb1a1, Sdk1, Sdk2, Sec11a, Sec14l1, Sec14l2, Sec23ip, Secisbp2, Selenok,
Selenoo, Selenop, Sema7a, Sertad4, Sesn1, Setmar, Sfrp5, Sft2d1, Sfxn2, Sgk1, Spp1, Sh3bp2, Sh3pxd2b, Sirpa, Sirt4, Six1, Six4, Slc10a1, Slc11a2, Slc17a5, Slc17a8, Slc20a1, Slc22a23, Slc22a8, Gda,
Slc25a23, Slc25a27, Slc25a38, Slc26a11, Slc27a1, Slc36a2, Slc37a3, Slc39a14, Slc40a1, Slc49a3, Slc67a1, Slc6a4, Slc9a9, Slc9d1, Smad3, Smarcal1, Snap91, Snx1, Snx33, Snx9, Sorcs2, Xdh, Spata2, Spon2, Spry1,
Spty2d1, Srgn, St3gal1, St6gal1, Stat2, Stat3, Stau1, Steap3, Steap4, Sting1, Stk38l, Stoml1, Stx3, Stx5a, Sult1a1, Suox, Supt3, Supt4a, Sybu, Syf2, Synm, Syt11, Tab1, Tatdn3, Tbc1d17,
Tbp, Tcea2, Tceanc2, Tcf7, Tcim, Tcp11l2, Tcta, Tent5a, Terf2ip, Tfcp2, Tgif1, Thnsl2, Timp2, Timp4, Tlcd5, Tmbim1, Tmem100, Tmem131l, Tmem140, Tmem186, Tmem203, Tmem38b, Tmem50a, Tmem87a, Tmem87b,
Tmprss6, Tomm5, Top6bl, Tor3a, Tpd52l2, Tppp3, Tprg1l, Tprkb, Traf2, Traf3ip3, Trappc5, Trem2, Triap1, Trim25, Trim63, Trim65, Trit1, Trmt13, Trp53inp1, Tsc22d1, Tsc22d3, Tspan11, Tspan18, Tspyl1, Tstd1,
Ttc33, Tti2, Ttpal, Twnk, Txnip, Ubap1, Ube4b, Ubxn6, Ubxn7, Uck1, Uckl1, Uhrf2, Uqcr10, Urod, Uros, Ush1g, Usp18, Usp35, Utp23, Utp25, Utp4, Vkorc1, Vldlr, Vsir, Wasl,
Wdfy1, Wdr45, Wdr73, Wipi2, Wnt7b, Xab2, Xbp1, Xpc, Xrcc5, Xtbd1, Ypel2, Yy1, Zbtb10, Zbtb16, Zbtb24, Zbtb42, Zbtb43, Zbtb46, Zc3h6, Zcchc24, Zfc3h1, Zfp14, Zfp185, Zfp488, Zfp618,
Zfp629, Zfp655, Zfp740, Zfp93, Zfyve1, Zhx2, Zhx3, Zkscan14, Zkscan5, ZNF438, ZNF688, Zscan29, Zxdc
